Organism: Homo sapiens
Source: Harmonizome dataset Tahoe Therapeutics Tahoe 100M Perturbation Atlas
Set type: drug perturbation
Association: gene-drug perturbation associations by differential expression of gene following drug perturbation
Measurement: gene expression by RNA-seq

Increased expression (100):
- CDH11 (cadherin 11)
- FN1 (fibronectin 1)
- KYNU (kynureninase)
- TXNRD1 (thioredoxin reductase 1)
- PSD3 (pleckstrin and Sec7 domain containing 3)
- TNFRSF10B (TNF receptor superfamily member 10b)
- CANX (calnexin)
- DDX3X (DEAD-box helicase 3 X-linked)
- MAML3 (mastermind like transcriptional coactivator 3)
- EFNA5 (ephrin A5)
- NCAM1 (neural cell adhesion molecule 1)
- SP100 (SP100 nuclear body protein)
- MYOF (myoferlin)
- FHIP1A (FHF complex subunit HOOK interacting protein 1A)
- PDE10A (phosphodiesterase 10A)
- TBL1XR1 (TBL1X/Y related 1)
- PSME4 (proteasome activator subunit 4)
- LSAMP (limbic system associated membrane protein)
- FOXP1 (forkhead box P1)
- ASPH (aspartate beta-hydroxylase)
- S100A6 (S100 calcium binding protein A6)
- MLEC (malectin)
- TXNIP (thioredoxin interacting protein)
- SEPTIN9 (septin 9)
- DDX60 (DExD/H-box helicase 60)
- ESYT2 (extended synaptotagmin 2)
- RPL32 (ribosomal protein L32)
- SMURF2 (SMAD specific E3 ubiquitin protein ligase 2)
- NRCAM (neuronal cell adhesion molecule)
- PIBF1 (progesterone immunomodulatory binding factor 1)
- EML4 (EMAP like 4)
- MORF4L2 (mortality factor 4 like 2)
- SLC38A1 (solute carrier family 38 member 1)
- ANKLE2 (ankyrin repeat and LEM domain containing 2)
- NAV2 (neuron navigator 2)
- COL4A5 (collagen type IV alpha 5 chain)
- P4HA1 (prolyl 4-hydroxylase subunit alpha 1)
- TJP1 (tight junction protein 1)
- PGK1 (phosphoglycerate kinase 1)
- SHTN1 (shootin 1)
- NFE2L2 (NFE2 like bZIP transcription factor 2)
- PAN3 (poly(A) specific ribonuclease subunit PAN3)
- CSGALNACT1 (chondroitin sulfate N-acetylgalactosaminyltransferase 1)
- HIVEP2 (HIVEP zinc finger 2)
- CFDP1 (chromatin remodeling protein CFDP1)
- CARD16 (caspase recruitment domain family member 16)
- THSD4 (thrombospondin type 1 domain containing 4)
- ENO1 (enolase 1)
- TRIO (trio Rho guanine nucleotide exchange factor)
- PM20D1 (peptidase M20 domain containing 1)
- PRPF40A (pre-mRNA processing factor 40A)
- SUCO (SUN domain containing ossification factor)
- RPS3 (ribosomal protein S3)
- SMYD3 (SET and MYND domain containing 3)
- RBPJ (recombination signal binding protein for immunoglobulin kappa J region)
- SETD2 (SET domain containing 2, histone lysine methyltransferase)
- GOLGA4 (golgin A4)
- TNIP1 (TNFAIP3 interacting protein 1)
- MACC1 (MET transcriptional regulator MACC1)
- ELF2 (E74 like ETS transcription factor 2)
- APLP2 (amyloid beta precursor like protein 2)
- RPL19 (ribosomal protein L19)
- MKLN1 (muskelin 1)
- LRRFIP2 (LRR binding FLII interacting protein 2)
- OLA1 (Obg like ATPase 1)
- SAMD12 (sterile alpha motif domain containing 12)
- SDC4 (syndecan 4)
- SPATA13 (spermatogenesis associated 13)
- LUC7L3 (LUC7 like 3 pre-mRNA splicing factor)
- ARHGAP5 (Rho GTPase activating protein 5)
- ROBO2 (roundabout guidance receptor 2)
- UBR5 (ubiquitin protein ligase E3 component n-recognin 5)
- LOC102724023 (glutamine amidotransferase class 1 domain containing 3B)
- B4GALT5 (beta-1,4-galactosyltransferase 5)
- CDC73 (cell division cycle 73)
- FBXW7 (F-box and WD repeat domain containing 7)
- MYO6 (myosin VI)
- SREK1 (splicing regulatory glutamic acid and lysine rich protein 1)
- AFF1 (ALF transcription elongation factor 1)
- FAM107B (family with sequence similarity 107 member B)
- CEACAM6 (CEA cell adhesion molecule 6)
- ANKRD12 (ankyrin repeat domain 12)
- HELZ (helicase with zinc finger)
- NIPBL (NIPBL cohesin loading factor)
- TM4SF1 (transmembrane 4 L six family member 1)
- NFKB1 (nuclear factor kappa B subunit 1)
- TCF7L2 (transcription factor 7 like 2)
- SETD5 (SET domain containing 5)
- RPLP1 (ribosomal protein lateral stalk subunit P1)
- RPS12 (ribosomal protein S12)
- DSPP (dentin sialophosphoprotein)
- STK4 (serine/threonine kinase 4)
- CAMTA1 (calmodulin binding transcription activator 1)
- PRELID2 (PRELI domain containing 2)
- DOCK4 (dedicator of cytokinesis 4)
- PPP1R2 (protein phosphatase 1 regulatory inhibitor subunit 2)
- SPIDR (scaffold protein involved in DNA repair)
- RBM39 (RNA binding motif protein 39)
- HNRNPU (heterogeneous nuclear ribonucleoprotein U)
- ELF3 (E74 like ETS transcription factor 3)

Decreased expression (100):
GRB10, BACE2, CEMIP, ATP2C2, MUC16, ERO1A, SEMA3C, HSP90AA1, LIMCH1, STC1, BRIP1, CTNNA1, ITGA2, IGFBP3, LGALS3, CSNK1A1, ITGB1, FBXO11, GBE1, MMAB, MYO1E, PAG1, NR3C1, TUFT1, PTPRM,
ALCAM, GPRC5A, NF1, OSMR, TMSB10, AHNAK, NCOR2, ZBTB20, ATOSA, EGFR, IFIT2, F3, SLC5A3, EXOC6B, MCL1, HERC4, KIAA1217, AKAP13, ANKIB1, ZC3HAV1, P4HB, IMMP2L, MACF1, AK1, NEK7,
MAP7, NDRG1, ERBIN, ABHD17C, RALA, GSK3B, RAB1A, AKAP9, DLG1, ANXA2, LMO7, SYNE2, ANTXR2, GPC6, RAB7A, ASAP1, SAMD4A, ARID4B, LRRFIP1, SBF2, PTMA, PELI1, ABCA1, GPCPD1, PRRC2C,
TIMP2, SEMA5A, FTH1, TSC22D2, ZFC3H1, NCOR1, CXCL8, MAST4, MYO5B, ACTG1, LOXL2, CALM1, MBD5, PAPPA, MXD1, MBNL1, RAB8B, TPM4, ASH1L, RIGI, JUP, AFF4, MED13L, RNF213, AGAP1

Gene list: Ixazomib_NCI-H2122
Ixazomib perturbation in NCI-H2122 cell line (Tahoe Therapeutics)
